SYK knockdown 96h A375
Homo sapiens, Enrichr library L1000 Kinase and GPCR Perturbations

Set type: genes differentially expressed after knockdown, knockout, mutation or overexpression of the named gene
Resource: https://clue.io/

Up-regulated or higher (300):
MBTD1, FLJ20712, NDUFB7, PTPRJ, MTM1, CANT1, NPAS2, CLEC4M, SREBF2, ZSCAN32, SENP7, GPATCH8, FBXW11, XIAP, P2RY1, ACTR8, B4GALT1, ALOXE3, MKRN3, LRRN2, NENF, PSG3, RPS6KA6, WIZ, PCDHB11,
NAV3, MEAK7, HOXD11, MECP2, CTLA4, ZBTB33, PDK2, RRN3P1, TXK, KRT8P12, GDF11, VAV3, ABHD8, TNR, PCDHGA3, SH2D3C, CHST3, LARGE1, PWAR5, GPR75, B3GALT4, CYP4A11, HTR1A, FOXD3, PITPNA,
SHC3, ALX3, LINC01963, CCT8L2, SARDH, CBX8, OR7E19P, MC5R, AGRP, TP53I11, TRIM62, PDE6D, GIGYF2, MAP3K9, TNFRSF4, EPHA3, KLF12, UNC5C, RARB, HS3ST3B1, KIF13B, ADARB2, DYM, PCDHGC3, PLEKHH3,
LOC257152, KATNBL1, SCGB1D2, COL4A4, VPS53, MRPL52, ZFYVE26, CDK13, ID2, SHOX, TTC23, MFSD6, BTNL2, KIF1A, TUSC2, ZBTB6, PPARA, GFOD2, ST7L, RGS14, IGFBP3, RPLP2, ZNF75D, PSG7, CYP2C18,
MYO7A, ASB1, BRINP2, DOK2, WWP2, POLDIP3, ATG2B, GPR85, MTCL2, KCNQ2, B3GALT5, MVB12B, IL1RAPL1, AKAP8L, SLC2A4, SPATA6L, LOC92249, TMLHE, HERC4, SH3TC2, TSGA10, BRD3OS, IDUA, HMGCR, CAMK1G,
ARL4D, ASMT, GOT1, ATG12, TTLL5, NFATC3, BTN2A2, IL36R, DOCK6, GAB1, MCM3AP, HEMK1, B9D2, GRID2, CSNK1A1, TAOK2, APAF1, GRPR, MYT1, PAX8, FUT3, SUGP1, IFIT2, CBFA2T2, CLN8,
POMT1, DCC, ITGA2, IL10, IDH3G, TRPM8, MMP16, KATNIP, STOML1, FAM89B, NCOA3, TTPAL, TOX, MRPS11, OGA, CDH8, POFUT2, CHRND, KCND3, CMA1, KCNQ3, PDE12, NPFF, MAMLD1, ZNF287,
ZNF391, TMED10, SLF2, CDH19, PLEC, C5AR2, SUGP2, CCDC30, EPB41L4A, ZNF224, ASIP, HTT, CDK5R1, IKZF1, PSG4, HEXB, MBTPS1, PIP4K2B, ZKSCAN1, ADRB3, SBF1, PCDH1, PRKG2, RAB40AL, ATP6V1D,
ZFTRAF1, FKRP, LOC100294145, GDF5, GRIK2, KAZALD1, COL4A3, SOX5, IFNA21, H4C7, SS18, FARP2, LOC441204, GJB4, TBC1D22B, H6PD, WIPI2, PUM3, TTLL1, KXD1, ZNF3, MTCH1, ZNF343, NLGN3, RIMS2,
VPS26C, FAM106A, DOCK3, OR7E156P, ZNF79, SMIM7, GON4L, AGFG2, KIAA0753, CDKAL1, GNB5, CNTLN, SLC25A23, CIITA, ADAM19, GOLGA6A, CYP2C8, PRDX2, HBP1, PKNOX1, PSG2, TACR1, IL17A, SIGLEC8, NELFE,
LOC100272228, AHI1, PSEN1, EXOC7, IGF2BP2, KLHL22, STRN, ABTB2, NEURL1, CNR2, SOX2, ZMIZ2, NDUFA8, MCC, HOXD10, FGD1, RLBP1, ANGEL1, SRD5A2, YIPF3, ARFGEF2, ARHGAP22, XCR1, TRIM46, ASIC2,
PDPR, GCNT4, TEP1, B3GALT1, MAU2, RASA1, SH3BP2, OR7C1, MBD2, CXXC4, SLC39A9, FAABTP, C2CD2, ABCA11P, HES2, MAP1LC3B, DRD3, BUD31, SLC39A2, INPP4A, HLA-DOA, ATP10B, LMAN2, ABCC9, PKNOX2

Down-regulated or lower (300):
C2CD2L OR10C1 CLDN14 PLSCR2 PIWIL2 SKAP2 RHBG TRIM3 CROCC SEMA6B FOXP3 PRKACG GSN-AS1 NUDT13 TYW2 AMELY ATAD5 TBX6 TGFBRAP1 ZFR2 CABYR LIM2 RPLP0 PCDHA5 BPNT1
IKZF4 GRTP1 OR11A1 PDGFB NUP205 SLC24A1 LRRC23 RPL41 SLC4A1AP KCNC3 RPS29 FGF22 LUZP4 TULP1 KRTAP5-9 OR7A17 GTF2E2 HUNK SMIM2 GPR173 ADRA2C RPL7A MAP7D3 DDR1-DT PGK2
IMPG2 H4C1 OR2J2 C14ORF56 BRCA2 NPVF TPT1 TSSK2 ATP6V0A1 GJA8 DKFZP434A062 TUBA4A RUSF1 CHRNB3 CEACAM4 FGF3 B4GALNT1 CACNA1I CRHR1 MAML3 CCDC82 AMOT KIR3DX1 NEUROD2 ACSM1
OR3A3 HABP4 PMS2P3 ADAM18 TNP2 ITSN2 POMC RPS13 KIF1C KIR2DL1 OR10H2 HCN4 PPP2R3C SLC25A21 PDC RGSL1 ICOSLG EXOSC2 KIAA0319 TULP2 PPP4R4 AAK1 MTHFR KRT32 KMT2D
CHAF1A LOC80054 DPH2 CYP2A13 LDHAL6B SLC66A3 AMH SLC66A1 NIN FBXO22 RASSF8 MTMR10 ANKZF1 NT5M H2BC13 CNGB1 GPR45 ARFRP1 NECTIN1 SDHD PKD1L1-AS1 HNF1A OTUD7B TEDC2 OPRM1
CHRNA10 EEF1G LRRC40 LOC100130331 DCAF15 RPS15A RPL27 PCDHB17P TCP11L1 WDR62 MYCNOS FSTL4 CRACDL TRAF2 MMP17 PKD2L1 LOC729799 CCDC70 IL12RB1 RPL32 VDAC3 PAX4 PSPN CDC25C SHPK
COIL NUFIP1 AKAP6 FCGR1A LYZL6 TNFSF18 NAALADL1 RAD51 NPY2R F2RL3 ZNF639 CACNG5 RECQL4 RPL30 RPSA NTF3 CAMK2G INE1 RECQL5 CT62 PRSS2 TMEM97 OR5I1 GNAT3 SLC22A14
SMG7-AS1 LGALS13 PBOV1 OR2J3 CDK3 RPS24 GRIK4 ANGPT4 AIPL1 MPP2 OSBPL7 CCDC57 EEF1A1 RPS18 TRPA1 FUT5 CDKL5 TRAIP IRGC MBNL1 MPL CAMTA1 COG4 ATF2 RPL37
HCFC1 BAIAP3 ZFPL1 GATA2 CHRNA4 BUB1 CACTIN SLC25A30 HRH3 HNF4A MTMR8 MRPL19 PRO2964 BMP2K OR2B6 RPS10 ZNF556 ACR ANKRD34C RPA2 NPAT PRY NR6A1 KCNA4 FRS3
SAA3P CEND1 NCAPH2 ROS1 LOC440792 ATF6B RNF17 KCNAB3 CACNA2D1 DTX2P1-UPK3BP1-PMS2P11 RPL9 TUBB7P FAM76A SLC52A1 TRIM17 KCNQ4 OR6A2 NUP214 PRDM9 CST8 GPR135 KRT83 TLX2 DCAF1 CCDC86
PDE6H NBN NSL1 TSKS WDR4 ARR3 SLC2A9 MNMIP1 RS1 KDM4D ZNF280B ZNF671 SLC7A4 KLHL20 GLP1R ZNF821 ADPGK SYP ADCY10 SLC12A3 LMO1 HMHB1 BAZ2A PKDREJ TRPM3
DLGAP2 TSPAN9 RCAN3 SLC25A42 NHERF4 GAPDH CYP2A7P1 NDUFAF5 PREB S1PR2 RPL23A RPS4X TRGV5 SPIN2A ATP2B3 H3C1 LILRP2 SMAD9 OPRL1 AGMAT CHD5 SPACA1 H2BC15 KLF4 CCDC40
